CRCGN010_HEPG2_24H:O18
Homo sapiens, Harmonizome dataset Carcinogenome Chemical Perturbation Carcinogenicity Signatures

fd & c yellow no. 6 1.26 um perturbation at 24 h in HEPG2 (Carcinogenome)

Set type: small molecule perturbation
Association: gene-small molecule perturbation associations by differential expression of gene following small molecule perturbation
Measurement: gene expression by L1000 assay

Increased expression (19):
- NOTCH1 (notch receptor 1)
- CXCL2 (C-X-C motif chemokine ligand 2)
- CBR3 (carbonyl reductase 3)
- GSTZ1 (glutathione S-transferase zeta 1)
- RPP38 (ribonuclease P/MRP subunit p38)
- MLLT11 (MLLT11 transcription factor 7 cofactor)
- PMM2 (phosphomannomutase 2)
- PRKCQ (protein kinase C theta)
- CIAO3 (cytosolic iron-sulfur assembly component 3)
- CYCS (cytochrome c, somatic)
- HLA-DMA (major histocompatibility complex, class II, DM alpha)
- CHN1 (chimerin 1)
- ZNF589 (zinc finger protein 589)
- PHKA1 (phosphorylase kinase regulatory subunit alpha 1)
- ZFP36 (ZFP36 zinc finger CCCH-type)
- RRS1 (regulator of ribosome synthesis 1)
- IKZF1 (IKAROS family zinc finger 1)
- MTCH2 (mitochondrial carrier 2)
- RHOG (ras homolog family member G)

Decreased expression (22):
- HSD17B11 (hydroxysteroid 17-beta dehydrogenase 11)
- TLR4 (toll like receptor 4)
- TLCD3A (TLC domain containing 3A)
- PCNA (proliferating cell nuclear antigen)
- COG2 (component of oligomeric golgi complex 2)
- ZMIZ1 (zinc finger MIZ-type containing 1)
- DUSP6 (dual specificity phosphatase 6)
- TLE1 (TLE family member 1, transcriptional corepressor)
- CCNB2 (cyclin B2)
- SCCPDH (saccharopine dehydrogenase (putative))
- WDR7 (WD repeat domain 7)
- CHMP4B (charged multivesicular body protein 4B)
- GNAS (GNAS complex locus)
- PPP2R5E (protein phosphatase 2 regulatory subunit B'epsilon)
- VDAC1 (voltage dependent anion channel 1)
- DCK (deoxycytidine kinase)
- FBXO7 (F-box protein 7)
- RRP12 (ribosomal RNA processing 12 homolog)
- UGGT2 (UDP-glucose glycoprotein glucosyltransferase 2)
- HSPA8 (heat shock protein family A (Hsp70) member 8)
- HMGCS1 (3-hydroxy-3-methylglutaryl-CoA synthase 1)
- RABEP1 (rabaptin, RAB GTPase binding effector protein 1)
